# BRD-K81876028_CP 93129 dihydrochloride_HCC515_24.0_h_10.0_um

Organism: Homo sapiens
Source: Harmonizome dataset LINCS L1000 CMAP Signatures of Differentially Expressed Genes for Small Molecules
Set type: small molecule perturbation
Association: gene-small molecule associations by differential expression of gene following small molecule perturbation
Measurement: gene expression by L1000 assay

Increased expression (118):
- PEG10 (paternally expressed 10)
- RGS5 (regulator of G protein signaling 5)
- EDN1 (endothelin 1)
- H1-2 (H1.2 linker histone, cluster member)
- CEACAM1 (CEA cell adhesion molecule 1)
- MTERF3 (mitochondrial transcription termination factor 3)
- THBS2 (thrombospondin 2)
- JCHAIN (joining chain of multimeric IgA and IgM)
- ZNF586 (zinc finger protein 586)
- S100A8 (S100 calcium binding protein A8)
- LPAR6 (lysophosphatidic acid receptor 6)
- FILIP1L (filamin A interacting protein 1 like)
- SRGN (serglycin)
- TLK2 (tousled like kinase 2)
- IFITM1 (interferon induced transmembrane protein 1)
- CYP4B1 (cytochrome P450 family 4 subfamily B member 1)
- IGFBP5 (insulin like growth factor binding protein 5)
- BUB1B (BUB1 mitotic checkpoint serine/threonine kinase B)
- ID4 (inhibitor of DNA binding 4)
- CDC42EP3 (CDC42 effector protein 3)
- PLA2G4A (phospholipase A2 group IVA)
- H2BC5 (H2B clustered histone 5)
- VTCN1 (V-set domain containing T cell activation inhibitor 1)
- GSDMB (gasdermin B)
- PEG3 (paternally expressed 3)
- IFI44 (interferon induced protein 44)
- PIK3CA (phosphatidylinositol-4,5-bisphosphate 3-kinase catalytic subunit alpha)
- ESM1 (endothelial cell specific molecule 1)
- CD74 (CD74 molecule)
- RCBTB2 (RCC1 and BTB domain containing protein 2)
- FHL1 (four and a half LIM domains 1)
- PAFAH1B1 (platelet activating factor acetylhydrolase 1b regulatory subunit 1)
- RGS1 (regulator of G protein signaling 1)
- MMP7 (matrix metallopeptidase 7)
- FUT1 (fucosyltransferase 1 (H blood group))
- SCGB1D2 (secretoglobin family 1D member 2)
- CASP10 (caspase 10)
- VEGFA (vascular endothelial growth factor A)
- ZEB1 (zinc finger E-box binding homeobox 1)
- RNF125 (ring finger protein 125)
- DNMT3A (DNA methyltransferase 3 alpha)
- TPM4 (tropomyosin 4)
- MEIS2 (Meis homeobox 2)
- TNNT1 (troponin T1, slow skeletal type)
- CD36 (CD36 molecule (CD36 blood group))
- TNFSF4 (TNF superfamily member 4)
- AZGP1 (alpha-2-glycoprotein 1, zinc-binding)
- ZNF91 (zinc finger protein 91)
- LOC100505650
- NRP1 (neuropilin 1)
- UBE2J1 (ubiquitin conjugating enzyme E2 J1)
- UBE2L6 (ubiquitin conjugating enzyme E2 L6)
- BEX4 (brain expressed X-linked 4)
- COL4A6 (collagen type IV alpha 6 chain)
- PTGS1 (prostaglandin-endoperoxide synthase 1)
- KCTD12 (potassium channel tetramerization domain containing 12)
- TFAP2C (transcription factor AP-2 gamma)
- TNFSF10 (TNF superfamily member 10)
- DPYD (dihydropyrimidine dehydrogenase)
- PYCARD (PYD and CARD domain containing)
- NPIPB3 (nuclear pore complex interacting protein family member B3)
- CXCR4 (C-X-C motif chemokine receptor 4)
- GASK1B (golgi associated kinase 1B)
- GABRP (gamma-aminobutyric acid type A receptor subunit pi)
- SLC6A8 (solute carrier family 6 member 8)
- NOX4 (NADPH oxidase 4)
- RTN2 (reticulon 2)
- TMEM35A (transmembrane protein 35A)
- GRB7 (growth factor receptor bound protein 7)
- SERPINF1 (serpin family F member 1)
- RAI14 (retinoic acid induced 14)
- WT1 (WT1 transcription factor)
- GUCY1A1 (guanylate cyclase 1 soluble subunit alpha 1)
- CLEC2B (C-type lectin domain family 2 member B)
- SSBP2 (single stranded DNA binding protein 2)
- ZFPM2 (zinc finger protein, FOG family member 2)
- FSD1 (fibronectin type III and SPRY domain containing 1)
- TRIM22 (tripartite motif containing 22)
- COG7 (component of oligomeric golgi complex 7)
- NEFH (neurofilament heavy chain)
- NXN (nucleoredoxin)
- PDLIM3 (PDZ and LIM domain 3)
- PLEKHO1 (pleckstrin homology domain containing O1)
- SHB (SH2 domain containing adaptor protein B)
- CRYBG1 (crystallin beta-gamma domain containing 1)
- ARMCX1 (armadillo repeat containing X-linked 1)
- DENND1B (DENN domain containing 1B)
- GUSBP3 (GUSB pseudogene 3)
- STON1 (stonin 1)
- SPON2 (spondin 2)
- 1060P11.3
- ZNF331 (zinc finger protein 331)
- IFNAR1 (interferon alpha and beta receptor subunit 1)
- HPGDS (hematopoietic prostaglandin D synthase)
- CD24 (CD24 molecule)
- EXT1 (exostosin glycosyltransferase 1)
- CCR2 (C-C motif chemokine receptor 2)
- ZNF83 (zinc finger protein 83)
- ISOC1 (isochorismatase domain containing 1)
- RBP1 (retinol binding protein 1)
- CD47 (CD47 molecule)
- RGCC (regulator of cell cycle)
- RFTN1 (raftlin, lipid raft linker 1)
- SLC38A2 (solute carrier family 38 member 2)
- P3H2 (prolyl 3-hydroxylase 2)
- CA4 (carbonic anhydrase 4)
- H2AC6 (H2A clustered histone 6)
- CRABP2 (cellular retinoic acid binding protein 2)
- CD200 (CD200 molecule)
- ACTG2 (actin gamma 2, smooth muscle)
- LY96 (lymphocyte antigen 96)
- ITGA4 (integrin subunit alpha 4)
- CASP1 (caspase 1)
- LDOC1 (LDOC1 regulator of NFKB signaling)
- MX1 (MX dynamin like GTPase 1)
- TMEM158 (transmembrane protein 158)
- TCTA (T cell leukemia translocation altered)
- FHOD3 (formin homology 2 domain containing 3)

Decreased expression (72):
- MAB21L2 (mab-21 like 2)
- OLFML2B (olfactomedin like 2B)
- CCNF (cyclin F)
- CPS1 (carbamoyl-phosphate synthase 1)
- KDSR (3-ketodihydrosphingosine reductase)
- AGR2 (anterior gradient 2, protein disulphide isomerase family member)
- CCL19 (C-C motif chemokine ligand 19)
- CCL18 (C-C motif chemokine ligand 18)
- NPC2 (NPC intracellular cholesterol transporter 2)
- CFH (complement factor H)
- SET (SET nuclear proto-oncogene)
- COMP (cartilage oligomeric matrix protein)
- SEPTIN11 (septin 11)
- PTER (phosphotriesterase related)
- HNRNPL (heterogeneous nuclear ribonucleoprotein L)
- CXCL8 (C-X-C motif chemokine ligand 8)
- DRC9 (dynein regulatory complex subunit 9)
- TESC (tescalcin)
- CXCL5 (C-X-C motif chemokine ligand 5)
- IGF1R (insulin like growth factor 1 receptor)
- PCDH9 (protocadherin 9)
- TFF1 (trefoil factor 1)
- HES1 (hes family bHLH transcription factor 1)
- ACLY (ATP citrate lyase)
- RRAGD (Ras related GTP binding D)
- SORD (sorbitol dehydrogenase)
- MLF1 (myeloid leukemia factor 1)
- COL9A3 (collagen type IX alpha 3 chain)
- SLC75A1 (solute carrier family 75 member 1)
- APLP2 (amyloid beta precursor like protein 2)
- UAP1 (UDP-N-acetylglucosamine pyrophosphorylase 1)
- SPEN (spen family transcriptional repressor)
- CYP1B1 (cytochrome P450 family 1 subfamily B member 1)
- MCOLN1 (mucolipin TRP cation channel 1)
- PRDX1 (peroxiredoxin 1)
- CXCL1 (C-X-C motif chemokine ligand 1)
- PLTP (phospholipid transfer protein)
- NUTF2 (nuclear transport factor 2)
- ARPP19 (cAMP regulated phosphoprotein 19)
- KRT7 (keratin 7)
- PSD3 (pleckstrin and Sec7 domain containing 3)
- SRP54 (signal recognition particle 54)
- SOX9 (SRY-box transcription factor 9)
- SECISBP2L (SECIS binding protein 2 like)
- GRB14 (growth factor receptor bound protein 14)
- BMERB1 (bMERB domain containing 1)
- CRIP1 (cysteine rich protein 1)
- TOB1 (transducer of ERBB2, 1)
- TCN1 (transcobalamin 1)
- CYBA (cytochrome b-245 alpha chain)
- SERPINE2 (serpin family E member 2)
- PPIF (peptidylprolyl isomerase F)
- GMDS (GDP-mannose 4,6-dehydratase)
- G0S2 (G0/G1 switch 2)
- HSD11B1 (hydroxysteroid 11-beta dehydrogenase 1)
- GALNT2 (polypeptide N-acetylgalactosaminyltransferase 2)
- TFF3 (trefoil factor 3)
- MUC5B (mucin 5B, oligomeric mucus/gel-forming)
- PTGES (prostaglandin E synthase)
- GPX3 (glutathione peroxidase 3)
- F3 (coagulation factor III, tissue factor)
- PPIG (peptidylprolyl isomerase G)
- S100A11 (S100 calcium binding protein A11)
- TSPAN8 (tetraspanin 8)
- HIGD1A (HIG1 hypoxia inducible domain family member 1A)
- PPP3CA (protein phosphatase 3 catalytic subunit alpha)
- EIF2S3 (eukaryotic translation initiation factor 2 subunit gamma)
- GALNT1 (polypeptide N-acetylgalactosaminyltransferase 1)
- ATP2B1 (ATPase plasma membrane Ca2+ transporting 1)
- DDAH1 (dimethylarginine dimethylaminohydrolase 1)
- HOXC6 (homeobox C6)
- YBX3 (Y-box binding protein 3)
